Organism: Homo sapiens
Source: Enrichr library LINCS L1000 Chem Pert Consensus Sigs
Set type: genes differentially expressed after treatment with a drug or compound
Resource: https://maayanlab.cloud/sigcom-lincs/#/Download

Up-regulated or higher (250):
ABCC5, ABHD17A, ACAA1, ACSL1, ADH1B, ADIPOQ, ADIRF, ADRA2A, AHNAK2, AHSP, AKAP12, ALDH1A3, ALOX5, ANG, ANPEP, ANXA3, ANXA5, AOC3, ASPN, ATP1B3, B4GALT5, BACE2, BCHE, BEX1, BIRC2,
BLVRB, BRD2, CBFB, CCL19, CCL23, CCNF, CD36, CD74, CDH1, CDKN1B, CEACAM7, CEACAM8, CHMP4A, CHRDL1, CIDEC, CLDN4, CRAT, CRISP3, CRISPLD2, CRTAP, CSTA, CTSG, CXADR, CXCL14, CYC1,
CYCS, CYFIP2, CYP4B1, CYTL1, DAP3, DCN, DDX39A, DHRS11, DHRS2, DHRS7, DSP, E2F2, EDNRB, EFNA1, ELF3, ENC1, EPCAM, EREG, ESRP1, F2RL1, FABP4, FCER1A, FCN1, FGF13, FHL1,
FKBP11, FSD1, FXYD3, GAS1, GATA2, GGCT, GNA11, GPNMB, GPRC5A, GZMK, HBD, HIGD1A, HLA-DPB1, HLA-DRA, HLA-DRB1, HMG20B, HMGCS2, HNRNPAB, HSD17B2, IFRD2, IGLL1, IGSF3, IL12RB2, IL32, JADE2,
JCHAIN, KANK1, KANK2, KDELR3, KIF14, KLF5, KRT10, KRT13, KRT14, KRT19, KRT20, KRT5, KRT6A, KRT6B, LAMA3, LAMP5, LPL, LRRC17, LTF, LUM, LYZ, MAD1L1, MAFB, MAP2K2, MARCKS,
MBP, MFAP5, MGAM, MICAL1, MLF1, MMP10, MMP19, MMP8, MMRN1, NDUFA7, NDUFS7, NEBL, NFATC4, NID2, NMRK1, NOTCH1, NPY1R, NR2F1, OGN, OLFM1, OLFM4, OMD, OPN3, OSBPL1A, OXA1L,
PABPC4, PBX1, PCDH9, PCNA, PDCD4, PDGFRL, PDK4, PERP, PEX11A, PFDN2, PFKFB3, PGC, PIP, PITPNC1, PLAT, PLBD1, PLEKHM1, PLIN1, PLIN2, PLN, PMP22, PNKP, POSTN, PPARG, PPOX,
PRKAR2B, PROM1, PRSS3, PSCA, PTGER2, RARRES1, RBP4, RGS4, RNF144A, S100A2, S100A7, S100A8, S100A9, SCGB2A2, SCUBE2, SEC24D, SFN, SFRP1, SH3BP4, SLC14A1, SLC1A1, SLC22A4, SLC26A2, SLC3A1, SLC44A4,
SLC6A8, SNRPB, SORBS1, SPAG6, SPARC, SPINK1, SPRR1B, SRM, SRPX, STK10, TACSTD2, TCL1A, TCN1, THAP11, THBS4, TIAM1, TIMP4, TJP3, TLR4, TM4SF1, TMEM158, TMSB15A, TPST1, TRIB2, TRIM29,
TSPAN1, TSPAN13, TUBA1A, TUBB2A, TUBB3, TUBB4B, TUFT1, UAP1, UBQLN2, UPF3A, UPK1A, UPP1, VCAN, VDAC1, VEGFD, VPREB1, VPS16, WIPF1, WIPI1, XYLT1, YTHDF1, YWHAB, ZCCHC24, ZFP36L1, ZNF217

Down-regulated or lower (247):
ABCG2, ACAT2, ACKR3, ACSF2, ACTC1, ADAM28, ADGRE5, ADGRL3, ADH5, AIM2, ALCAM, AMIGO2, AMPD3, APOBEC3G, APOL1, APOM, ARHGAP17, ARHGEF3, ASS1, ATP6V1B2, ATP6V1D, BAZ2B, BCAM, BCAT1, BCL11A,
BICD1, BPIFA1, BST2, C2CD5, C4BPA, CADM1, CALB1, CANX, CASP1, CASP10, CASP8, CCNB2, CCP110, CD200, CD34, CD40, CD44, CD99, CEMIP, CFI, CHGB, CHN1, CHN2, CHODL, CIAO3,
COG7, COL15A1, COXFA4L2, CPE, CRIP1, CRIP2, CRYBG3, CSK, CXCL10, CXCL11, CXCL13, DDX60, DLD, DLK1, DMXL2, DNAJA1, DNAJB6, DPY19L4, DPYD, DRAM1, DSE, DUSP10, EGLN3, EIF2S3, EIF5,
EIF5A, ELMO1, ENO2, ENPP2, ENTPD1, EPHA4, EPHB2, EXT1, FABP3, FGFR1, FMR1, FOLR1, FSCN1, FST, FZD6, GAS2, GBP1, GLUD1, GOLGB1, GPER1, GRAMD1B, GREB1, GRIA2, HAL, HAMP,
HERC6, HMGN3, HOXD1, HPCAL1, HSD17B11, HSP90AA1, HSP90B1, HSPA8, HSPB7, HSPG2, IDO1, IFI27, IFI44, IFI44L, IFI6, IFIT1, IFIT3, IFITM1, IGFBP2, IGSF1, IKZF1, IRS1, ISG20, ITM2C, ITPR1,
JAK2, KCNK3, KCTD12, KLK10, KLK11, KYNU, LAP3, LBH, LCP1, LGALS2, LGALS3BP, LRP8, LRRN3, LSM5, LTBP1, LTBP3, MAGED2, MAMLD1, MDK, MED13L, MET, MID1, MKNK1, MLLT3, MMP12,
MMP13, MMP3, MNDA, MREG, MSRB1, MSX1, MTUS1, MUC5B, MXRA5, MYL6B, MYO1B, MYO5C, NCALD, NDFIP1, NDP, NMI, NOTCH3, NPIPB3, NR3C1, NRCAM, NRIP1, NRN1, NRP1, NT5E, NUPR1,
OAS2, OAS3, OAZ2, OBSL1, PCCA, PDGFC, PEG3, PEX2, PFKL, PGGHG, PKM, PLXND1, PRAME, PRPF4, PRSS21, PTPRO, QPRT, RANBP1, RCAN2, RCBTB2, RGCC, RGN, RGS3, RHOH, RTP4,
SCG5, SELENOP, SERPINA1, SERPINA5, SLC12A2, SLC17A9, SLC2A5, SLC39A8, SLC47A1, SLC7A11, SLCO3A1, SMAD1, SNAP25, SOCS1, SPATA20, SPEN, SST, ST13, ST18, STAR, STK38L, STX18, SULT1A2, SULT1C2, SYNDIG1,
TACC1, TFDP2, TFPI, TGFBI, TIMP1, TMEM87A, TNFRSF11B, TNFSF10, TNS3, TOX, TPM4, TRAM1, TSC22D1, TSPAN7, UCP2, VSNL1, VWA1, WDTC1, WFDC2, WSB1, ZIC1, ZNF586

Gene set: Geranyl-Acetate
